Gene list: CPC006 A375 24H-BRD-K71726959-122.55
Species: Homo sapiens
Database: Enrichr library LINCS L1000 Chem Pert
Set type: genes differentially expressed after treatment with a drug or compound
Resource: https://clue.io/

Up-regulated or higher (78):
- NR2F6 (nuclear receptor subfamily 2 group F member 6)
- C2orf68 (chromosome 2 open reading frame 68)
- OAS1 (2'-5'-oligoadenylate synthetase 1)
- RAB27A (RAB27A, member RAS oncogene family)
- ITGB2 (integrin subunit beta 2)
- DNAH3 (dynein axonemal heavy chain 3)
- EIF5A (eukaryotic translation initiation factor 5A)
- DCSTAMP (dendrocyte expressed seven transmembrane protein)
- TCTA (T cell leukemia translocation altered)
- CCR3 (C-C motif chemokine receptor 3)
- AGER (advanced glycosylation end-product specific receptor)
- CEP83 (centrosomal protein 83)
- DDR2 (discoidin domain receptor tyrosine kinase 2)
- EFR3B (EFR3 homolog B)
- ACLY (ATP citrate lyase)
- KCNK5 (potassium two pore domain channel subfamily K member 5)
- ID2 (inhibitor of DNA binding 2)
- TANC2 (tetratricopeptide repeat, ankyrin repeat and coiled-coil containing 2)
- KLHL27 (kelch like family member 27)
- ALOX5AP (arachidonate 5-lipoxygenase activating protein)
- FASTKD2 (FASTK mitochondrial RNA regulator 2)
- CD4 (CD4 molecule)
- BHLHE40 (basic helix-loop-helix family member e40)
- ALDOA (aldolase, fructose-bisphosphate A)
- BRCA1 (BRCA1 DNA repair associated)
- ALPK1 (alpha kinase 1)
- HLA-DRA (major histocompatibility complex, class II, DR alpha)
- NTRK2 (neurotrophic receptor tyrosine kinase 2)
- ASCL1 (achaete-scute family bHLH transcription factor 1)
- ACTL7A (actin like 7A)
- GNL3L (G protein nucleolar 3 like)
- NR0B1 (nuclear receptor subfamily 0 group B member 1)
- ZNF821 (zinc finger protein 821)
- DDX19A (DEAD-box helicase 19A)
- C2CD2L (C2CD2 like)
- AOX1 (aldehyde oxidase 1)
- DGCR6L (DiGeorge syndrome critical region gene 6 like)
- MLLT11 (MLLT11 transcription factor 7 cofactor)
- FOXC2 (forkhead box C2)
- AFF1 (ALF transcription elongation factor 1)
- NR0B2 (nuclear receptor subfamily 0 group B member 2)
- ALG12 (ALG12 alpha-1,6-mannosyltransferase)
- BHMT2 (betaine--homocysteine S-methyltransferase 2)
- ITGAE (integrin subunit alpha E)
- CDH8 (cadherin 8)
- CACTIN (cactin, spliceosome C complex subunit)
- FYN (FYN proto-oncogene, Src family tyrosine kinase)
- AMDHD2 (amidohydrolase domain containing 2)
- APPBP2 (amyloid beta precursor protein binding protein 2)
- JAKMIP2 (janus kinase and microtubule interacting protein 2)
- NR1H2 (nuclear receptor subfamily 1 group H member 2)
- HUNK (hormonally up-regulated Neu-associated kinase)
- ACSL3 (acyl-CoA synthetase long chain family member 3)
- APOE (apolipoprotein E)
- NPDC1 (neural proliferation, differentiation and control 1)
- MTCL1 (microtubule crosslinking factor 1)
- AKAP17A (A-kinase anchoring protein 17A)
- CLEC1B (C-type lectin domain family 1 member B)
- C2orf72 (chromosome 2 open reading frame 72)
- SHB (SH2 domain containing adaptor protein B)
- MYC (MYC proto-oncogene, bHLH transcription factor)
- DNAJB2 (DnaJ heat shock protein family (Hsp40) member B2)
- ELOVL6 (ELOVL fatty acid elongase 6)
- CDHR1 (cadherin related family member 1)
- CLCN4 (Cl-/H+ antiporter 4)
- TALDO1 (transaldolase 1)
- CA3 (carbonic anhydrase 3)
- CHMP7 (charged multivesicular body protein 7)
- PECR (peroxisomal trans-2-enoyl-CoA reductase)
- ATP2A2 (ATPase sarcoplasmic/endoplasmic reticulum Ca2+ transporting 2)
- ZWINT (ZW10 interacting kinetochore protein)
- ZNF148 (zinc finger protein 148)
- ALDH9A1 (aldehyde dehydrogenase 9 family member A1)
- DDB2 (damage specific DNA binding protein 2)
- GNG5 (G protein subunit gamma 5)
- IPPK (inositol-pentakisphosphate 2-kinase)
- CHAC1 (ChaC glutathione specific gamma-glutamylcyclotransferase 1)
- TPT1P8 (TPT1 pseudogene 8)

Down-regulated or lower (63):
- HCG4 (HLA complex group 4)
- IGFBP2 (insulin like growth factor binding protein 2)
- PDIA6 (protein disulfide isomerase family A member 6)
- CMPK1 (cytidine/uridine monophosphate kinase 1)
- NOSIP (nitric oxide synthase interacting protein)
- RPN1 (ribophorin I)
- ANXA5 (annexin A5)
- PLXND1 (plexin D1)
- HTR3A (5-hydroxytryptamine receptor 3A)
- CASP10 (caspase 10)
- GRTP1 (growth hormone regulated TBC protein 1)
- APEH (acylaminoacyl-peptide hydrolase)
- PRY (PTPN13 like Y-linked)
- RFC2 (replication factor C subunit 2)
- CHST3 (carbohydrate sulfotransferase 3)
- FOXF1 (forkhead box F1)
- CUL9 (cullin 9)
- GNAI3 (G protein subunit alpha i3)
- CD63 (CD63 molecule)
- GHITM (growth hormone inducible transmembrane protein)
- ARHGEF2 (Rho/Rac guanine nucleotide exchange factor 2)
- OXCT1 (3-oxoacid CoA-transferase 1)
- AGL (amylo-alpha-1,6-glucosidase and 4-alpha-glucanotransferase)
- B3GALT2 (beta-1,3-galactosyltransferase 2)
- KIFBP (kinesin family binding protein)
- ARID3B (AT-rich interaction domain 3B)
- SNHG20 (small nucleolar RNA host gene 20)
- CDH4 (cadherin 4)
- PPIB (peptidylprolyl isomerase B)
- CAPRIN1 (cell cycle associated protein 1)
- CCL18 (C-C motif chemokine ligand 18)
- FGFR2 (fibroblast growth factor receptor 2)
- COCH (cochlin)
- BGN (biglycan)
- EID1 (EP300 interacting inhibitor of differentiation 1)
- SLC1A4 (solute carrier family 1 member 4)
- ARHGAP28 (Rho GTPase activating protein 28)
- DHRS12 (dehydrogenase/reductase 12)
- ARHGAP35 (Rho GTPase activating protein 35)
- HROB (homologous recombination factor with OB-fold)
- KAT7 (lysine acetyltransferase 7)
- STAT5B (signal transducer and activator of transcription 5B)
- DSN1 (DSN1 component of MIS12 kinetochore complex)
- ENPP1 (ectonucleotide pyrophosphatase/phosphodiesterase 1)
- ANKRA2 (ankyrin repeat family A member 2)
- ATP6V1D (ATPase H+ transporting V1 subunit D)
- ATP6V0C (ATPase H+ transporting V0 subunit c)
- PPID (peptidylprolyl isomerase D)
- NOP14-AS1 (NOP14 antisense RNA 1)
- DDX52 (DExD-box helicase 52)
- DUSP4 (dual specificity phosphatase 4)
- CPNE3 (copine 3)
- NGRN (neugrin, neurite outgrowth associated)
- ATG12 (autophagy related 12)
- CACNB2 (calcium voltage-gated channel auxiliary subunit beta 2)
- CDC14B (cell division cycle 14B)
- TUBB6 (tubulin beta 6 class V)
- DNAI2 (dynein axonemal intermediate chain 2)
- DCUN1D4 (defective in cullin neddylation 1 domain containing 4)
- AMOT (angiomotin)
- ARRB2 (arrestin beta 2)
- ATP5MJ (ATP synthase membrane subunit j)
- RTL10 (retrotransposon Gag like 10)
